BRD-K08109215_I-BET_PC3_24_h_0.04_um
Homo sapiens, Harmonizome dataset LINCS L1000 CMAP Signatures of Differentially Expressed Genes for Small Molecules

Set type: small molecule perturbation
Association: gene-small molecule associations by differential expression of gene following small molecule perturbation
Measurement: gene expression by L1000 assay

Increased expression (33):
- ALDOB (aldolase, fructose-bisphosphate B)
- ATF3 (activating transcription factor 3)
- BAMBI (BMP and activin membrane bound inhibitor)
- CDC42 (cell division cycle 42)
- CELF2 (CUGBP Elav-like family member 2)
- CEP15 (centrosomal protein 15)
- CIRBP (cold inducible RNA binding protein)
- CYBB (cytochrome b-245 beta chain)
- EIF5A (eukaryotic translation initiation factor 5A)
- FGL2 (fibrinogen like 2)
- GCA (grancalcin)
- GRN (granulin precursor)
- HIPK1 (homeodomain interacting protein kinase 1)
- HSPD1 (heat shock protein family D (Hsp60) member 1)
- ID4 (inhibitor of DNA binding 4)
- IQGAP1 (IQ motif containing GTPase activating protein 1)
- JUND (JunD proto-oncogene, AP-1 transcription factor subunit)
- LAPTM4B (lysosomal protein transmembrane 4 beta)
- LITAF (lipopolysaccharide induced TNF factor)
- MAFF (MAF bZIP transcription factor F)
- NBPF10 (NBPF member 10)
- NR4A2 (nuclear receptor subfamily 4 group A member 2)
- PALLD (palladin, cytoskeletal associated protein)
- PAPSS2 (3'-phosphoadenosine 5'-phosphosulfate synthase 2)
- PTN (pleiotrophin)
- RPL37A (ribosomal protein L37a)
- RRAGD (Ras related GTP binding D)
- SLC25A14 (solute carrier family 25 member 14)
- TPD52L1 (TPD52 like 1)
- TTC3 (tetratricopeptide repeat domain 3)
- TUBB2A (tubulin beta 2A class IIa)
- VNN1 (vanin 1)
- XIST (X inactive specific transcript)

Decreased expression (34):
1060P11.3, AQP1, C3, CFB, CHI3L2, CRYBG1, EGFL6, FABP4, FABP5, GNAS, GOLGA8A, GRIA2, GTF3A, HACD1, HBB, IGFBP3, KRT6A, KRT6B, LOX, LTF, LUM, LYZ, MAL, MPZL2, NSDHL,
ODAM, PDGFC, PI3, POSTN, PSMB8, S100A4, SFTPB, SHC1, TNFAIP6
